# BC-87-ZP43_0.1uM

Organism: Homo sapiens
Source: Harmonizome dataset NIBR DRUG-seq U2OS MoA Box Gene Expression Profiles
Set type: drug perturbation
Association: gene-drug perturbation associations by differential expression of gene following drug perturbation
Measurement: gene expression by RNA-seq

Dose=0.1uM, alpha-Cyano-4-hydroxycinnamic acid, Monocarboxylate Transporter 1 (MCT1) Inhibitors targeting SLC16A1 (Novartis, 5328791)

Increased expression (1):
- RPS29 (ribosomal protein S29)

Link: https://pubchem.ncbi.nlm.nih.gov/compound/5328791
